Organism: Homo sapiens
Source: Enrichr library LINCS L1000 Chem Pert
Set type: genes differentially expressed after treatment with a drug or compound
Resource: https://clue.io/

Up-regulated or higher (17):
ARIH1 CASP1 COCH DMWD DSG2 ETF1 GAPDH HBB HNRNPA3 IGHM IL22RA1 IL27RA LPCAT4 MARS1 NRG1 OGDH PRPF4

Down-regulated or lower (14):
- AKT1 (AKT serine/threonine kinase 1)
- CASKIN2 (CASK interacting protein 2)
- DHX29 (DExH-box helicase 29)
- ETHE1 (ETHE1 persulfide dioxygenase)
- GABRA4 (gamma-aminobutyric acid type A receptor subunit alpha4)
- GATA3 (GATA binding protein 3)
- IKBKB (inhibitor of nuclear factor kappa B kinase subunit beta)
- KYAT3 (kynurenine aminotransferase 3)
- NFKBIE (NFKB inhibitor epsilon)
- ZNF783 (zinc finger protein 783)
- ZNF79 (zinc finger protein 79)
- ZNF862 (zinc finger protein 862)
- ZNHIT2 (zinc finger HIT-type containing 2)
- ZNHIT6 (zinc finger HIT-type containing 6)

Gene set: CPC001 VCAP 24H-sb 205607 dihydrobromide-10.0
